Gene list: JAK1 knockdown 96h HEPG2
Species: Homo sapiens
Database: Enrichr library L1000 Kinase and GPCR Perturbations
Set type: genes differentially expressed after knockdown, knockout, mutation or overexpression of the named gene
Resource: https://clue.io/

Up-regulated or higher (300):
ID2, VIPR2, ZNF205-AS1, PDPN, CSNK1G1, DYM, GNAO1, INHBC, BHMT, BICRA, PLPPR3, MED12, SLC10A1, CEACAM21, IGSF9B, GPR173, CCDC30, SCN8A, GABRA4, PRKX, DNAI1, INSL3, PDGFB, TMEM184B, LOC284244,
ERBB3, PDIA2, SCN2B, FLAD1, SOX5, WDR73, CSF2RA, CPT2, FGFR2, GPR4, ECPAS, NXF1, TBC1D8B, FKBP4, NR1H4, PSG7, SSTR3, FBL, IFNA21, DRP2, KRT8, PAX3, ATXN8OS, ADAMTS12, PLSCR2,
GJB4, ALMS1, RBM41, IKZF1, PHC3, PRY, ASMT, EPS15L1, S1PR2, RBBP8, SCAPER, NAA40, OR5I1, APOF, SLCO1A2, MAU2, SARDH, LILRA1, OPN1SW, HOXA7, LIPA, TFCP2L1, MEOX2, OPRPN, DLGAP2,
EFCAB6, IL12RB1, TTLL5, FLJ11292, TGFB2, HTR7, RGR, PCDHGA8, NTN1, PDE5A, NEU3, ZNF221, MBL1P, TUB, RAPGEF5, CIITA, H2AX, EPB42, TRPC2, MTREX, FAM182B, HCG9, TGFB1, CDC7, KCNK10,
KIF1A, H3C12, RALGDS, APOL5, LOC729164, GRIP2, FCAR, LGI1, MSI1, OR2S2, CCT8L2, H4C7, WIZ, CTIF, CHAT, PLEKHG3, ZCWPW1, NEK11, DCHS2, S100A13, LOC100131825, ARHGAP25, GRIN2B, ELN, SLC7A4,
CACNA1I, SPTB, SIX5, BRS3, CHN1, SPTBN5, MAPK4, TTBK2, WDR47, CIB2, PVT1, ATP8A2, UBE2B, APBA1, TBC1D2B, QPCTL, E4F1, NOD1, MAPK11, FLI1, NSUN5P1, CST8, RAB11B, MAGOH2P, TCP10L,
PPP6R2, LPO, C22orf46P, KCNB2, NF1, PPY2P, GCKR, PLAAT4, RIBC2, IL9R, H3C3, MASP1, JMJD4, TRAPPC10, KDM5A, LOC220077, UBE3A, PLEK, CACNA2D3, PLD1, SLC27A2, SH3PXD2A, RBM12, NDUFV2, DBF4B,
BAZ2A, ALDOAP2, SPP2, ACSL6, POLE, EDN2, CPNE6, SNX13, CDS2, H3-4, GRHPR, DGLUCY, IFNW1, NUP107, GPRC5D, DPF1, DOC2A, KLHL2, IL5RA, GPR75, TTLL12, SOX1, ADCY2, PFKFB1, AKR1C4,
HNRNPDL, EN2, PPP1R37, PAN2, FAM215A, FBXW10B, BIRC3, CREBBP, FGD2, BBOX1, FOXB1, ZNF669, SYN3, BIRC7, KIAA1654, CDK20, FFAR3, KCNA1, RPAP2, KCNAB2, SAA3P, C8ORF60, IGSF6, SOX2, SCRG1,
BTN2A3P, LMF2, TRAPPC6A, ERICH1, FETUB, CHD2, MAPK8IP1, WRNIP1, ABL2, LRRC59, CSGALNACT1, DNAI4, NOTCH4, PRRG4, GAS8-AS1, AFF2, FAM204A, MASP2, OR7E47P, METAP2, CYP2B6, SIN3B, MC2R, SERP1, IPO7,
DRC8, AVPR1A, ATPAF2, NBN, ZNF589, HIF3A, SPN, ARVCF, AHDC1, RPL23AP7, NUP50, NOVA2, MYT1, TAAR5, KCTD17, ERN1, GCGR, NPC1, IL3, RPL7, KRTAP1-3, FNDC11, THRA, MED25, CAMK1G,
ULK1, NFKBIE, NPR3, OR7E19P, CNOT4, IBA57, MAP3K11, MC3R, LLPH, RCVRN, MAST1, CNGB1, WSCD2, ABCC6, STRN4, ODAD2, ROS1, PFKFB2, SMAD3, CLDN11, SYNGR4, RABIF, PGLYRP4, TTPA, TRHR

Down-regulated or lower (300):
ABCA12, ABI2, ACVR1B, ADCY3, ADGRE5, AEN, AGPAT2, ALKBH1, ALOXE3, ANKHD1, ANKRD26, ANP32B, ANTXR1, ANXA7, ARHGAP24, ARHGEF10, ARHGEF18, ARHGEF2, ARHGEF5, ARID3A, ARL6IP5, ASXL1, ATF7IP2, ATG4B, ATG9A,
ATOSB, ATP10B, ATXN7L1, AURKA, AURKAIP1, AVPR1B, B2M, B4GALT1, BANP, BDH1, BIRC5, BLK, BLVRA, BORCS8, BPNT2, BTRC, C6orf120, C8orf44, CABP2, CALU, CCDC28B, CCNF, CDC25A, CDK13, CDKL5,
CEBPB, CENPA, CEP112, CHCHD3, CHIA, CHMP4A, CHRNB1, CHST10, CIDEC, CLCC1, CLSTN1, CNIH1, COA1, COA4, COL13A1, COPS7B, COPS8, COX8A, CREBZF, CRYBA2, CRYGC, CSNK1A1, CUL5, CYLC1, CYP24A1,
DAB1, DAG1, DAP3, DCAKD, DCP1A, DKK2, DNAJC3, DTYMK, DUSP13B, DUSP26, ECE2, EDA, EMC3, EML1, ENTPD2, EVL, EXOG, F12, FAF1, FAM86C1P, FASTK, FOSL1, FXYD3, FXYD5, GABRG3,
GCNT2, GDF15, GID4, GMPPB, GOSR2, GPR135, GPR18, GPRIN2, GRAP2, GREB1L, GSTT2, GTSE1, GUSBP11, H2BC15, H2BC3, H3C1, HEG1, HELZ, HIPK3, HIRIP3, HSD17B11, HSP90B1, HTR1D, IGKV3-20, IGLJ3,
IGLL3P, IRS2, ITK, JPH2, KCNH2, KCNK7, KLC2, KLHDC10, KRT23, KRT36, LAMC1, LEF1, LGALS1, LINC00328, LOC100129361, LUC7L, MANF, METTL17, MFSD12, MLYCD, MNMIP1, MPP1, MRM1, MS4A5, MTCL2,
MTX2, MUC3A, MYH3, MYO1A, NAV3, NCAPH, NCLN, NDST1, NES, NEU2, NEUROD4, NIF3L1, NIPA2, NISCH, NLE1, NPEPL1, NSD1, NSD3, NTN3, NVL, NXF2, OAZ3, OR12D2, ORC5, OSGEPL1,
OXA1L, PABPN1, PARP12, PATJ, PCBD1, PCMT1, PCYT1B, PDE3B, PDIA4, PEAK1, PELI2, PEX10, PHF7, PIGC, PLIN2, PLK4, PLOD3, PLPPR2, PODXL, POGLUT1, POLA2, POLDIP3, POLR1F, POLR3F, POP1,
PPCS, PPIB, PPIH, PPP1CA, PPP2R3C, PRKCA, PRKRIP1, PRMT8, PTBP1, PTPRA, PVR, RAB22A, RAB4A, RASA4, RASSF8, RBBP9, RBM28, RCAN3, REV3L, RFXAP, RNF146, RORB, RPAP1, RPL11, RPL28,
RPL29, RPS16, RPS7, RRP9, SAR1A, SEC13, SEC23A, SEL1L, SFI1, SLC11A2, SLC25A40, SLC35F2, SLC4A8, SLC6A20, SLC7A7, SLC9A6, SMAD9, SMARCC1, SMO, SPG21, SPSB1, SS18L2, SSTR1, ST8SIA2, STK24,
STX16, SUPT20H, SVIL, SYT13, TACC2, TAF4, TARDBP, TBL3, TEP1, TEX264, THOP1, THYN1, TIMP4, TLCD3A, TLL2, TMED3, TMED9, TMEM134, TMEM39B, TNKS, TNP1, TONSL, TPO, TRAPPC3, TRIM48,
TRIP4, TRMO, TYRO3, UBE2G2, UBE3C, UPK1A, UPK3A, USH2A, USP6NL, VAMP3, VAPB, VIM, VOPP1, VSX1, YARS1, YBX3, ZC4H2, ZCCHC14, ZNF174, ZNF197, ZNF280A, ZNF282, ZNF41, ZNF45, ZNF510
